Compound: troglitazone
Species: Homo sapiens
Database: DSigDB
Evidence: expression signature from Connectivity Map microarrays

Down in HL60 cells (7):
- ABCA1 (ATP binding cassette subfamily A member 1)
- ADM (adrenomedullin)
- BNIP3 (BCL2 interacting protein 3)
- NDRG1 (N-myc downstream regulated 1)
- SLC2A5 (solute carrier family 2 member 5)
- SLC6A8 (solute carrier family 6 member 8)
- STC2 (stanniocalcin 2)

Up in HL60 cells (5):
- ZNF652 (zinc finger protein 652)
- PLIN2 (perilipin 2)
- CD36 (CD36 molecule (CD36 blood group))
- GNL3L (G protein nucleolar 3 like)
- ZNF224 (zinc finger protein 224)

Up in MCF7 cells (4):
- ATF3 (activating transcription factor 3)
- DDIT3 (DNA damage inducible transcript 3)
- EGR1 (early growth response 1)
- HMGCS1 (3-hydroxy-3-methylglutaryl-CoA synthase 1)

Down in PC3 cells (17):
CCN2, PPARG, PLK2, PLAT, ID2, BDNF, TGFB2, COL5A2, GRPR, ASAP2, PLAU, ARID5B, SPRY1, FZD8, CCN1, CXCL1, PLPP3

Up in PC3 cells (62):
- KLF5 (KLF transcription factor 5)
- AKR1C2 (aldo-keto reductase family 1 member C2)
- CHST11 (carbohydrate sulfotransferase 11)
- RHOF (ras homolog family member F, filopodia associated)
- RGS4 (regulator of G protein signaling 4)
- PDK4 (pyruvate dehydrogenase kinase 4)
- PTGES (prostaglandin E synthase)
- SIM2 (SIM bHLH transcription factor 2)
- CDH7 (cadherin 7)
- BAMBI (BMP and activin membrane bound inhibitor)
- RHOB (ras homolog family member B)
- LYPD3 (LY6/PLAUR domain containing 3)
- SCN9A (sodium voltage-gated channel alpha subunit 9)
- AKR1C1 (aldo-keto reductase family 1 member C1)
- DNAJB9 (DnaJ heat shock protein family (Hsp40) member B9)
- CDKN1A (cyclin dependent kinase inhibitor 1A)
- IRS2 (insulin receptor substrate 2)
- NNMT (nicotinamide N-methyltransferase)
- DTX4 (deltex E3 ubiquitin ligase 4)
- MYC (MYC proto-oncogene, bHLH transcription factor)
- SIK1 (salt inducible kinase 1)
- TNFRSF21 (TNF receptor superfamily member 21)
- PLIN2 (perilipin 2)
- NPY2R (neuropeptide Y receptor Y2)
- PRELID3B (PRELI domain containing 3B)
- DUSP1 (dual specificity phosphatase 1)
- PHLDA3 (pleckstrin homology like domain family A member 3)
- ADM (adrenomedullin)
- PRKCD (protein kinase C delta)
- MAN1A1 (mannosidase alpha class 1A member 1)
- FA2H (fatty acid 2-hydroxylase)
- CCNA1 (cyclin A1)
- OAS1 (2'-5'-oligoadenylate synthetase 1)
- HS3ST3A1 (heparan sulfate-glucosamine 3-sulfotransferase 3A1)
- JUN (Jun proto-oncogene, AP-1 transcription factor subunit)
- ATF3 (activating transcription factor 3)
- STK10 (serine/threonine kinase 10)
- SLC30A1 (solute carrier family 30 member 1)
- OASL (2'-5'-oligoadenylate synthetase like)
- CITED2 (Cbp/p300 interacting transactivator with ED-rich tail 2)
- KLF4 (KLF transcription factor 4)
- TSPAN12 (tetraspanin 12)
- SDC2 (syndecan 2)
- ARHGAP26 (Rho GTPase activating protein 26)
- LAMA4 (laminin subunit alpha 4)
- ARL14 (ARF like GTPase 14)
- HPGD (15-hydroxyprostaglandin dehydrogenase)
- MAP4K3 (mitogen-activated protein kinase kinase kinase kinase 3)
- TFF2 (trefoil factor 2)
- ABHD6 (abhydrolase domain containing 6, acylglycerol lipase)
- KLF6 (KLF transcription factor 6)
- PIM1 (Pim-1 proto-oncogene, serine/threonine kinase)
- ANGPTL4 (angiopoietin like 4)
- AMIGO2 (adhesion molecule with Ig like domain 2)
- PTGER2 (prostaglandin E receptor 2)
- LPIN1 (lipin 1)
- IL1B (interleukin 1 beta)
- ELOVL4 (ELOVL fatty acid elongase 4)
- FABP4 (fatty acid binding protein 4)
- NFE2L3 (NFE2 like bZIP transcription factor 3)
- AQP3 (aquaporin 3 (Gill blood group))
- HMOX1 (heme oxygenase 1)

Up in SKMEL5 cells (15):
RPS11, MRPL52, RPS10, H3-3A, RPL37A, CTTN, RPL14, EEF1D, TXN, LINC00273, RPL38, RPLP2, TCF3, COX5B, RPL27A
